# Isoxaflutole Quizalofop-P-Ethyl Mesotrione Heparg GSE114573 6

Organism: Homo sapiens
Source: Enrichr library RNAseq Automatic GEO Signatures Human
Set type: genes differentially expressed between conditions of a GEO RNA-seq study

Up-regulated or higher (250):
ABCG2, ABHD10, ABHD4, ACKR3, AHCYL2, AJUBA, AKR1C3, ALDH3A2, ALPK2, ANGPTL4, ANKRD1, ANKRD29, ANO6, AP3M2, APCDD1L, ASAP2, ASNS, ATF3, ATP1B3, ATP6V1A, ATP6V1H, ATP8A1, BACE1, BAMBI, BMF,
BMP2, BPNT2, C12orf75, C2CD2L, CABLES1, CACNA2D3, CACUL1, CADM1, CALM1, CALN1, CARD9, CCN2, CCT2, CDK5RAP2, CEP104, CEP85, CERS6, CHAC1, CHKA, CINP, CLDN1, CREB5, CREG1, CYP1A1, CYP1B1,
CYP2U1, CYP3A4, DDIT3, DDX18, DEPTOR, DERL1, DESI2, DHX40, DIMT1, DNAJB4, DNAJC1, DNAJC9, DPY19L1, DYNLL2, EFR3B, EIF1, EIF1AX, EIF3J, EMC3, ENDOD1, ERMP1, ERRFI1, ETF1, FADS3, FAM171B,
FAM177A1, FARP2, FCGR1A, FGFRL1, FHIP2A, FOSB, FTL, FZD4, GADD45A, GARS1, GCLC, GCLM, GET1, GLP2R, GLS, GNA13, GPAT3, GSR, H2AC6, H2BC6, HACD2, HAPSTR1, HBEGF, HCN2, HPCAL1,
HSPA13, HSPB8, HTATIP2, HTT, IARS1, ID2, IDS, IFRD1, IGF2R, IGSF3, IHH, IL6R, IMPA2, JMY, JPT1, KIF1B, KPNA3, LAMA3, LIMCH1, LNPK, LPCAT1, LRP11, LRRC58, MAFG, MAP2,
MAP3K14, MAP3K2, MB21D2, MBLAC2, MEGF9, MGAT5, MIDN, MINPP1, MPP1, MPPE1, MPZL1, MSC, MSH3, MSH6, MT-CO3, MXD1, NBDY, NCF2, NIPAL3, NMT2, NT5C2, NUDT9, ODC1, OGA, OPN3,
PCMT1, PCNA, PEG10, PGD, PHGDH, PHOSPHO1, PIR, PMAIP1, PNPLA2, PPARA, PPM1L, PRDX1, PRNP, PSAT1, RAI2, RCAN1, RDH5, REEP3, REEP5, RFPL4AL1, RIPK1, RMDN3, RMND5A, RND3, RNF216P1,
RP5-862P8.2, RRM2, RTN3, RTN4, RUMY1, S1PR3, SACS, SAMHD1, SERPINE1, SESN2, SETD7, SH3PXD2B, SKIDA1, SLC16A1, SLC1A4, SLC1A5, SLC26A2, SLC27A2, SLC30A1, SLC30A4, SLC3A2, SLC6A6, SLC6A9, SLC7A11, SLC7A5,
SLFN5, SQSTM1, SRD5A1, SRXN1, STC2, STX3, SYNJ2, SYT9, TACR1, TBCD, TCEA1, TIPRL, TLCD4, TLE3, TLK1, TM2D2, TMEM14B, TMEM178B, TMEM245, TMEM47, TMX4, TNFRSF12A, TNPO1, TRAFD1, TRIB3,
TRIM16, TRIM16L, TRIM37, TSEN15, TSKU, TTL, TUFT1, TXNRD1, UBL3, UCHL3, UGCG, UGT1A1, UGT1A3, UGT1A9, UHMK1, UNC5B, USP13, UXS1, VKORC1L1, VSIG10, WARS1, WDR3, YWHAG, ZNF268, ZYG11B

Down-regulated or lower (250):
CD109, SPP1, IGFBP6, CREB3L1, OLFML2A, VNN3P, TCHH, IRF8, TMEM176A, FBN2, TIMP1, SRRM3, KRT4, LUM, C2, EPB41L1, FAM20A, CILP, ADH1C, FILIP1L, ASGR2, SERPINA6, ASL, PCOLCE, LAMB1,
MAF, OBSL1, ITM2A, KNG1, MGAM, TNXB, TNNT1, A2M, ELFN2, HAPLN1, ATP2B2, MLPH, PDGFRB, AGR2, ADAMTS7, MUC5B, SPRY1, SEMA3D, ANGPT1, PAQR5, SH3PXD2A, SELENBP1, HMCN1, C8A, ASGR1,
ITIH1, ADRA1A, LTBP4, TFR2, CP, SREBF1, MMP13, STEAP3, ALDH8A1, GUCY1A1, FHL1, HSD17B2, SULF1, RAB37, TCN2, BAIAP2L2, RAB43, PGLYRP2, ABR, CHD3, LAMA4, NDRG2, MGAM2, KLHL30, IGFL1,
LTBP3, ROS1, NDST4, PRKG1, ACSM5, TMEM97, VNN1, KDELR3, RDH10, MAP1B, SEMA6B, AFMID, PIK3AP1, IFITM2, STC1, KRT14, PPP1R1A, PLEKHA4, FAM180A, PTGFR, BLNK, EHBP1L1, SH3BP2, CDH18, VNN2,
LRG1, ARHGEF10L, MTSS2, CEACAM1, IGFBP7, F2R, TRIM55, CBLN2, ADAMTS5, PLEKHG2, CLIC5, MAP3K7CL, EPYC, DACT1, TLE2, CDH11, AC234582.1, INPP5D, KCNQ5, TNFRSF14, CYP2C8, CFHR4, THSD7A, COL8A1, MYBPH,
PDE5A, AHSG, AKR1C4, PLAC8, INHBC, STAT6, SFRP2, LSP1, LTBP2, SYTL1, SELENOP, MMP2, TRIB2, MDK, GPC6, PDIA4, ARG1, BCAM, PTN, PNMA6A, PCDH18, FMO3, CYP4F22, A1BG, SEMA3C,
SLC22A9, NYAP2, RUNX1T1, CFHR3, FRAS1, LAMA1, CA9, B3GNT3, POSTN, CPN1, FST, CFH, ZNF618, EEF1A2, GPD1, VWCE, ROBO2, LYNX1, ECM1, HSD17B6, COL3A1, CHRDL2, C1orf116, HPN, FUOM,
ALDOB, DNAH11, CLDN2, TBX5, KCNJ16, CCN5, FBLN7, SPRYD4, DCN, TJP3, SULT1C2, APOBEC3C, MASP1, PACSIN3, CD180, STING1, PCDHB11, TRDN, CFHR1, PAPPA, IGFBP5, MGP, ABCA6, IL33, RPTN,
LIMS2, GRIA3, KLC4, VSIG1, C1RL, GALNT5, THTPA, ARID3A, SPINK1, GLYCTK, COL21A1, OSBPL3, C4A, TMEM176B, TNC, TCEA3, MUC16, KRT19, IRS1, SLIT3, C8G, AMDHD2, CHI3L1, LGALS4, C4B,
NAV3, HAL, TNS2, SPARC, ADAMTS10, ITIH4, EMID1, WDR72, APOBEC3G, ZBED10P, GFUS, CEMIP, GALE, ADGRF5, FBLIM1, ARHGEF17, PRSS2, OLFML3, ZFP36L1, EPHA3, C14orf132, DENND2D, CHRD, SUSD2, S100A2

Study: GSE114573
